SBI-0640756_AN3 CA
Homo sapiens, Harmonizome dataset Tahoe Therapeutics Tahoe 100M Perturbation Atlas

SBI-0640756 perturbation in AN3 CA cell line (Tahoe Therapeutics)

Set type: drug perturbation
Association: gene-drug perturbation associations by differential expression of gene following drug perturbation
Measurement: gene expression by RNA-seq

Increased expression (100):
HSP90AB1, HSP90AA1, DNAJB1, ZFP36L1, OSBPL8, PTMA, LOC102724023, BRD2, RPL4, DDIT4, SQSTM1, BCOR, ZSWIM6, HMGB2, NGLY1, HNRNPH1, NR4A2, PPP1R15A, CLDN4, CNOT6L, ANKRD33B, TAF2, ZEB1, UBC, RAI1,
ARF1, ATXN1, TAC4, H3-3B, UBE2E2, ABHD3, PKM, FAM168A, SPTBN1, TIPARP, PHF3, FLNB, ZNF292, USP53, MKI67, MED13, CTNNAL1, CENPC, KDM4C, PHLDA1, SUPT5H, NFKBIZ, RPL37, TACC3, KLF3,
TRPM7, SENP5, SSBP4, GYS1, ZC3H6, PPP2R3A, TPM3, MBD5, TANC2, ARL6IP1, KLF5, PPP6R1, OSBPL9, USP24, FUS, AHI1, TAF7, FILIP1L, ITCH, TEX10, FGFR1, NDUFA10, CD55, XRRA1, PTP4A2,
SREBF2, PLPPR4, SMIM12, EGLN1, KANK1, PYCR2, SLC5A3, WDFY1, SAP30, SOD1, HLA-B, MBNL2, ZNF318, LARP1B, FLNA, RAD9A, EIF5B, LRRC69, PCSK5, OSBP2, RPS12, GOLGB1, HSPA1B, IARS2, GARS1

Decreased expression (100):
MEST, PRKG1, CADM2, GAPDH, IMMP2L, VIM, PEG10, MGP, PDE4D, B3GALT1, TPK1, COL1A2, MEOX2, TSHZ2, SSBP2, SMYD3, PABPC1, FBXL7, ZFAND3, EEF2, AP3B1, SEPTIN11, RPS23, FER, P4HA1,
DLG1, TMSB10, THSD4, NFIA, GBE1, RBM25, NFIB, PCBP2, CSDE1, MYCBP2, RAD51B, APBB2, BCAS3, ZBTB20, DIAPH3, TCF12, SFTPA2, HMGA2, SRPK2, AK1, TRA2A, ACTG1, MKLN1, EXOC4, HSP90B1,
TUT4, COL5A2, CMSS1, ANKRD17, BTBD3, PBX3, RPL34, EIF4G2, KMT2E, TTC28, RPS24, WASF2, RPL11, CANX, MTHFD1L, PRELID2, TXNRD1, PUM2, HDAC8, DHX9, ITGAV, RPL32, RPLP0, SMARCA1, SOX6,
USP34, ATP1B3, TPM4, HOXA3, PDIA3, IGF2R, ARID1B, GMDS, HIF1A, MSRB3, PSMD14, RPL8, TIMP1, TEAD1, SREK1, ARHGEF12, MAML2, RPS6, UBE2D3, SMARCC1, RHEB, LPP, GPM6B, RPS4X, TENT4A
